Organism: Homo sapiens
Source: Harmonizome dataset Carcinogenome Chemical Perturbation Carcinogenicity Signatures
Set type: small molecule perturbation
Association: gene-small molecule perturbation associations by differential expression of gene following small molecule perturbation
Measurement: gene expression by L1000 assay

Increased expression (25):
CASP2, LGMN, HBA1, GATA2, CDCA4, CCL2, MTA2, NUTF2, CENPE, SSR3, RBBP5, EIF2S3, OSTF1, CNRIP1, DCXR, SBNO1, CETP, HBB, SLC17A1, HNRNPL, CTNNB1, COMMD8, WDR76, CTSB, SLC27A2

Decreased expression (20):
- RNF167 (ring finger protein 167)
- BASP1 (brain abundant membrane attached signal protein 1)
- SLC35F2 (solute carrier family 35 member F2)
- MTERF3 (mitochondrial transcription termination factor 3)
- PTPRK (protein tyrosine phosphatase receptor type K)
- PIK3C2B (phosphatidylinositol-4-phosphate 3-kinase catalytic subunit type 2 beta)
- SST (somatostatin)
- TRIB3 (tribbles pseudokinase 3)
- TLK2 (tousled like kinase 2)
- ATP11B (ATPase phospholipid transporting 11B (putative))
- ACO2 (aconitase 2)
- PLEKHA6 (pleckstrin homology domain containing A6)
- MYH9 (myosin heavy chain 9)
- WIPI1 (WD repeat domain, phosphoinositide interacting 1)
- SLAMF7 (SLAM family member 7)
- HNRNPC (heterogeneous nuclear ribonucleoprotein C)
- AOAH (acyloxyacyl hydrolase)
- RTL8C (retrotransposon Gag like 8C)
- CAV1 (caveolin 1)
- BIRC7 (baculoviral IAP repeat containing 7)

Gene set: CRCGN015_MCF10A.WT.HP_24H:G19
2,4-dinitrotoluene 99.01 um perturbation at 24 h in MCF10A.WT.HP (Carcinogenome)
